Gene list: Tamoxifen DB00675 mouse GSE34232 sample 2579
Species: Mus musculus
Database: Enrichr library Drug Perturbations from GEO
Study: GSE34232
Set type: genes differentially expressed after treatment with a drug or compound
Resource: http://www.ncbi.nlm.nih.gov/geo/

Up-regulated or higher (369):
Ca9, Ifi209, Thbs2, Parp11, Cped1, Psme1, Tmem209, Kirrel2, Slc40a1, Add3, Fgf14, Il2rg, B2m, Pate11, Zfp827, Gstm7, Rac2, Lfng, Atp5if1, Ccbe1, Ms4a1, Rhov, 4930522L14Rik, Susd1, Tmem47,
Nnat, Fetub, Coro1a, Tent5a, Ndufaf5, Hmgcs2, Sult1c2, Sema7a, Best1, Gpt, H2-Aa, Bst2, Gbp2, Mia, Fn1, Gm5424, Naaladl2, Duoxa2, C1qa, Ly86, Ptprc, Naip5, Bex3, Cmtr1, Tuft1,
Tmem116, Cachd1, Ces2g, C3, Igdcc4, Slc35d1, Slc39a8, Prelid2, Pcolce, Angptl1, Ctsh, Hs6st2, Slc10a5, Cldn6, Saa3, Retn, Aldh1a1, Sh3bgrl3, Tcte2, Atf3, 4930503L19Rik, Lsm11, Me1, Moxd1, Fmo5,
Gc, Zfp521, Paqr5, Ctso, Lsp1, Naip7, Nopchap1, Ephx2, Sparcl1, Arsg, H2-Eb1, Dock10, Cox7a1, Heph, Pou2af1, Ifih1, Tulp2, Peg3, Pls1, Cblif, Impa1, V165-D-J-C mu, Sdr9c7, Nt5dc2, Trim50,
Ncam2, Agr2, Ctss, Epb41l4a, Fndc5, Dact1, Vegfb, Myl9, Laptm5, Cxcl13, Lrmda, Acsl3, Emp2, Cilp, Lbp, Cd79b, Dock2, Prkar1b, Duox2, Mgp, H2-Q5, Me2, Pts, Lama5, Far2,
Rbp1, Cd19, Pnck, Itm2a, Csf2rb, Pcp4l1, Trip6, Cpm, Cd44, Cdkl1, Snora44, Dhdh, Cd74, Mgst1, Esyt1, Golm2, Trim12a, 5830417I10Rik, Slc22a1, Spib, Pla2g4a, Ppp1r16a, Plscr1, Clic6, Trps1,
Pla2g5, Cox8b, H2-Ab1, Btla, Cd37, Mfsd8, LOC637260, Ms4a6c, Slc18a2, Krt20, Lcat, Tdh, Glrx, Gadd45a, Epha7, Hspb6, Apobec3, Mpeg1, Casp6, Mest, Emilin1, Serpina6, Map3k20, Slc25a4, Acadl,
Col14a1, Trf, Inmt, Ttc14, Mir148b, Vcam1, Plxnb2, Hbq1b, Cd3e, Rab8b, Kcnj15, Soat2, Aldh1b1, Rce1, Etv5, Tmem100, Bex2, Tmc7, Or5m11b, Csprs, Smarca1, Fam120c, Cdkn2c, Gde1, Mmd,
Nbl1, Sfrp4, Fchsd2, Pi16, Rprm, Pirb, Mr1, Itgb2, Plin3, Fbp2, Slc26a9, Gstm4, LOC171588, Ccdc167, Fam111a, Hcls1, Vstm4, Slc26a7, Etfb, H2-DMb2, Gstm5, Slc15a2, Cd79a, Clec3b, Psme2,
Bhlhe40, Ptges3l, Acsl1, Nat8, Nalcn, H1f5, Capg, Ca8, Arhgdib, Ccdc68, Kel, Ly6d, Ccdc80, Itga9, Creld2, Stk17b, Nrp2, Dhcr24, Acta2, BC005685, Jchain, Fndc1, Epha5, Ltbp4, Cfh,
Xist, Mmp15, Cryzl1, Wnt5a, Enpp1, Dtna, Itgal, Arhgap4, Plet1, Acnat1, H2-Ob, Cfi, Postn, Nox4, Plin1, Tle6, Atp10d, F3, Agmo, Snhg5, Txnip, Reg3b, Ddc, Adipoq, Tm4sf4,
Lum, Tmc5, Scd1, Isyna1, C4a, Ankrd22, Apcs, Reg3a, Hpgd, H2-Q6, Pi15, C1s2, Cfd, Wfdc9, Snx5, Ca3, As3mt, Pipox, Naaa, Cldn18, C1s1, Nat8f5, Fgl1, Asb11, Chst15,
Naprt, Plscr2, Cd52, Gpc1, Itgbl1, Hsd17b11, Gadd45b, Wdr72, Bank1, Samd9l, Abcd2, Cat, Vsig2, Cacna1a, Bkgd, Igfbp5, Glt8d2, Apod, Marcks, Wdfy4, Pck1, Ndrg2, Fbp1, Gfra1, Cpq,
Abca8a, Tmsb4x, Tmc3, Cd53, Olfml3, Nat8f2, Nckap1l, Ifi27, Liph, Pepf, Gstm1, St6gal1, Mab21l3, Sord, Rnd2, Cyp4v3, Cers4, Lyz2, Proc, Sostdc1, Penk, Gpc3, Matn2, Rgs2, Gria3,
Fhl1, Plin4, Wfdc10, Notch1, Itsn1, Nrp1, Epha3, Ldha, Tmem86a, Fat1, Syn2, Gem, Ripor2, Ptn, Afm, Cd5l, Pld4, Igkv1-117, Cybb

Down-regulated or lower (231):
Asah2, Pcbp4, Rexo2, Arfgef3, Ccnyl1, Igkv10-96, AY036118, Gnat2, Mfge8, Apip, Uty, P2ry14, Tmem184c, Gm3579, Cth, Camk2b, Sec11c, Lrrn1, D930020B18Rik, Cldn9, Nol8, Hsd17b13, Fgf21, Smpdl3a, Hbb-b1,
Itih4, Dpp7, Zc3h12b, Mt1, Kcnj14, BC034090, Qsox2, Tmem184a, Hamp2, Carnmt1, Elapor1, Igkv4-91, Immp1l, Egf, Psat1, Ergic1, Odc1, Eif2s3y, C1rl, Akap19, Gabra4, Meis3, Adh1, Vaultrc5, Nudt4,
Pck2, Pi4k2b, Kif16b, Adm2, Azgp1, Kdm5d, Upf2, Thop1, Mthfd2, Hbb-bt, Vmn2r22, 1700010B08Rik, Rpl22l1, Npdc1, Zfp9, Reep6, Pla2g1b, Rny1, Or6c66b, Fry, B230307C23Rik, Txndc17, Rgs11, Ctrc, Ang4,
Sugp1, Tead2, Prom2, Klk1b11, Eda, Htra2, Kcnk1, Smim38, H3c15, Hapln4, Sult1e1, Slc41a1, Qdpr, Try4, Cd9, Cpe, Adgrf5, 4930528A17Rik, Arpc5, Cpn1, Slc30a1, Nipal2, Pon3, Slc1a5, Ttc7b,
Ell2, E230001N04Rik, Tshz2, Fermt2, Uqcrq, Nucb2, Dock1, Arl5b, Snhg17, 1810009J06Rik, Susd2, Esrrg, Xpot, Serpini2, Plvap, Erp27, Malsu1, Glp1r, Klk1b3, Fn3k, Tmed11, Pcsk1, Klk1b8, Cd300lg, Pecr,
Tm6sf2, Mir188, Gm4884, Ttyh1, Krtap4-16, Tex30, Unc5a, Aass, Kdm1b, Ssx2ip, Gbp4, Vmn1r58, Qtrt1, Rps27l, Ins1, Brsk2, Ccrl2, Pkp4, Spdef, Klk1b4, Aldh7a1, Mt2, Bhlha15, Eci3, D630039A03Rik,
Zfp791, Sardh, Nek6, Pam, Rps6ka2, Nxph2, Grpr, Gal, Tmem9, Gltp, Ugt2b34, Dhrs1, Tmed6, Smim26, Mlph, Glb1, Klk1b24, Cyp39a1, Mir711, Gprc5c, Ntaq1, Fxyd3, Cep85, Unc79, Bmp3,
Zbtb18, Nfasc, Phf10, A130010J15Rik, Slc9a9, Slc6a4, Got1, Fign, Fxyd6, Syne4, Tstd3, Tspyl4, Fam171a1, Cyp2e1, Foxp2, Ddx3y, Crb1, Gm1971, Scn3b, Myo16, Gjb1, Nherf2, Upb1, Iapp, Ergic2,
Dnajb9, Ranbp3l, Lypd6, Abcf2, A1cf, Edrf1, Rps6kb1, Reg3g, Fdx2, Ggt1, Pycr2, Rundc3b, Bpifb9b, Mir365-1, Fat3, Impdh1, Ube2f, Slc38a5, Sprr2e, Lrrc52, Abhd14b, Slc7a3, Ca4, Padi2, Kcnk6,
Dio1, Slc22a15, Serpini1, Klk1b5, Pon1, Kdr
